Gene list: L-Eflornithine (monohydrochloride)_CFPAC-1
Species: Homo sapiens
Database: Harmonizome dataset Tahoe Therapeutics Tahoe 100M Perturbation Atlas
Description: L-Eflornithine (monohydrochloride) perturbation in CFPAC-1 cell line (Tahoe Therapeutics)
Set type: drug perturbation
Association: gene-drug perturbation associations by differential expression of gene following drug perturbation
Measurement: gene expression by RNA-seq

Increased expression (100):
MT2A, ITGA2, MT1X, HSP90AB1, HSP90B1, APLP2, FNDC3B, UBC, BACE2, CTNND1, AKAP12, PTPN14, GBE1, RTN4, KANSL1, FTL, SPTBN1, AKAP9, FNIP1, DSCAM, P4HA1, SNAPC1, EIF1, HIF1A, GAPDH,
DOCK5, NDRG1, TOP1, PFKFB3, ERRFI1, SAMD4A, ASPH, SPAG9, FTH1, MAP4K3, DTNA, TMEM51, KLF6, ANXA1, AKAP13, YTHDC1, RNF149, MEF2A, OGA, TTC3, MCL1, SEC31A, PDZD8, FHIP1A, MT1E,
MACF1, ANO6, ENO1, ARHGAP5, ADAM9, CDCP1, GOLGB1, RB1CC1, NRIP1, PRRC2C, AREG, RERE, PABPC1, PJA2, MINDY2, CANX, SMAD3, BNIP3, ESYT2, SCFD1, GLRX, OPTN, CD2AP, FBXL5, UBA6,
MNAT1, EMP1, BNIP3L, MYH9, FAM13A, HUWE1, SLC38A2, CCNL1, P4HB, ARRDC3, LDHA, RAP2B, SEL1L, HELZ, WWTR1, YEATS2, TMCC3, SEC23A, COPA, SECISBP2L, MAP2K1, CLIP4, COG5, TOGARAM1, MYOF

Decreased expression (100):
MMP7 CP IGFBP3 TMSB10 APOL1 PTMA EFNA5 SCD PCDH7 LMO7 NRG3 CD55 ERO1A SYNE2 PARP14 ANXA2 MAML2 ARHGAP26 HLA-B TMSB4X FUT8 F3 PARD3 SLC12A2 LPP
EXT1 PLAT SEMA4B RNF213 SLC4A4 MX2 ZC3HAV1 LAMB3 PITPNC1 LMNA LCN2 NCKAP5 SEMA3A CDK6 ISG15 AHNAK INPP4B DHRS9 IER3 IFIT2 KLF5 CATSPERB CEACAM6 PDLIM5 ANTXR2
RASAL2 AHNAK2 IFI27 PRKCA GNB1 SLCO3A1 PDE4D BMPR2 TMC5 HMGA2 CNRIP1 VCAN ITGA6 RAI14 RIGI H1-0 TBL1XR1 S100A6 MMP14 PTPRK RSAD2 SLC7A11 SLC6A14 ITGB4 TCN1
HSPA5 KRT19 MUC16 IFIT3 CFLAR GABRP CFB DDX60L GLIS3 STRN3 YWHAZ TM4SF4 SERPINA1 KRT23 PMP22 XAF1 TPT1 EHBP1 RCOR1 UTRN ANXA4 WARS1 DYRK1A RPS21 OAS2
